CPC006 NCIH596 6H-piplartine-10.0
Homo sapiens, Enrichr library LINCS L1000 Chem Pert

Set type: genes differentially expressed after treatment with a drug or compound
Resource: https://clue.io/

Up-regulated or higher (83):
AGRN, AKR1C3, APBB3, APEX1, APOA1, ARIH2, BRD3OS, CAP1, CAPRIN1, CHD5, CLCN7, COL4A3, COPS8, CORO1A, CSGALNACT2, DCLK1, DEXI, DICER1, DNMT1, DTNA, EHD2, FN1, FOSL2, FZD2, GABPB1,
GAS2, GFAP, GLI2, GLRX, GRK6, GYG2, HAVCR1, HSPA1L, HSPG2, HUNK, HUS1, IFNGR1, IGHM, IL17RC, IMPG1, INVS, IQCH, ITGB1, KDM3A, LHFPL6, LONP2, MAP2K2, MEIS3P1, MELK, MT1G,
MTMR7, NBR1, NCR3, NEU2, NEUROG3, NFKBIB, NOX4, NR2E3, NREP, NTRK2, PCMT1, PHKA1, POLR2B, POU3F2, PPP1R14B, PREPL, PTK2B, PTPRJ, PVR, RAB27A, RBKS, RNF34, SFRP1, TBC1D1, TERF2IP,
TGFB2, TJAP1, TM9SF2, UBQLN2, USP15, ZCCHC24, ZFAND5, ZNF586

Down-regulated or lower (64):
- BAD (BCL2 associated agonist of cell death)
- BCL2 (BCL2 apoptosis regulator)
- RAB27A (RAB27A, member RAS oncogene family)
- ATP6V1D (ATPase H+ transporting V1 subunit D)
- CHN2 (chimerin 2)
- EHMT1 (euchromatic histone lysine methyltransferase 1)
- PUM2 (pumilio RNA binding family member 2)
- ZNHIT3 (zinc finger HIT-type containing 3)
- AKR1C1 (aldo-keto reductase family 1 member C1)
- CGGBP1 (CGG triplet repeat binding protein 1)
- AURKA (aurora kinase A)
- BOLA1 (bolA family member 1)
- FGA (fibrinogen alpha chain)
- COPB2 (coat protein complex I subunit beta 2)
- BCAT2 (branched chain amino acid transaminase 2)
- GABRR2 (gamma-aminobutyric acid type A receptor subunit rho2)
- CD33 (CD33 molecule)
- ASH1L (ASH1 like histone lysine methyltransferase)
- HINT1 (histidine triad nucleotide binding protein 1)
- ZNF783 (zinc finger protein 783)
- EIF2B3 (eukaryotic translation initiation factor 2B subunit gamma)
- APOC4 (apolipoprotein C4)
- CDC14B (cell division cycle 14B)
- APOB (apolipoprotein B)
- ATXN7L1 (ataxin 7 like 1)
- ABHD6 (abhydrolase domain containing 6, acylglycerol lipase)
- CDC42BPA (CDC42 binding protein kinase alpha)
- APOF (apolipoprotein F)
- ZSCAN12 (zinc finger and SCAN domain containing 12)
- RNPS1 (RNA binding protein with serine rich domain 1)
- ASGR2 (asialoglycoprotein receptor 2)
- PTPRK (protein tyrosine phosphatase receptor type K)
- ZNHIT2 (zinc finger HIT-type containing 2)
- ALAD (aminolevulinate dehydratase)
- ACAA1 (acetyl-CoA acyltransferase 1)
- BRCA2 (BRCA2 DNA repair associated)
- PIK3R3 (phosphoinositide-3-kinase regulatory subunit 3)
- FNDC3A (fibronectin type III domain containing 3A)
- BCAT1 (branched chain amino acid transaminase 1)
- CD164 (CD164 molecule)
- CASP10 (caspase 10)
- ATRX (ATRX chromatin remodeler)
- KDSR (3-ketodihydrosphingosine reductase)
- C2CD2 (C2 calcium dependent domain containing 2)
- CAMK2B (calcium/calmodulin dependent protein kinase II beta)
- CAPN10 (calpain 10)
- H2BC5 (H2B clustered histone 5)
- ERBB2 (erb-b2 receptor tyrosine kinase 2)
- ATG12 (autophagy related 12)
- BLK (BLK proto-oncogene, Src family tyrosine kinase)
- ZNF79 (zinc finger protein 79)
- DDX17 (DEAD-box helicase 17)
- ERAP1 (endoplasmic reticulum aminopeptidase 1)
- ANKRD26 (ankyrin repeat domain 26)
- GABRA4 (gamma-aminobutyric acid type A receptor subunit alpha4)
- ZNF787 (zinc finger protein 787)
- APOD (apolipoprotein D)
- DENND3 (DENN domain containing 3)
- ZNHIT6 (zinc finger HIT-type containing 6)
- ELOC (elongin C)
- CCL5 (C-C motif chemokine ligand 5)
- ARPP19 (cAMP regulated phosphoprotein 19)
- ARHGAP35 (Rho GTPase activating protein 35)
- PGM1 (phosphoglucomutase 1)
